# BRD-K50387473_XMD-892_HA1E_24_h_3.33_um

Organism: Homo sapiens
Source: Harmonizome dataset LINCS L1000 CMAP Signatures of Differentially Expressed Genes for Small Molecules
Set type: small molecule perturbation
Association: gene-small molecule associations by differential expression of gene following small molecule perturbation
Measurement: gene expression by L1000 assay

Increased expression (27):
RHOB 1060P11.3 FBN2 RBP1 EIF4B SNN KRT7 KRT13 CD9 METRN GHR H2BC12 PRDX2 WNT5A VCAN SLC1A1 HOXA5 CITED2 ADI1 PITPNC1 GPRC5A KLHDC2 PRKAR2B HOXA10 TMEM45A
JUN MAPKAPK3

Decreased expression (45):
- HMOX1 (heme oxygenase 1)
- IFIT3 (interferon induced protein with tetratricopeptide repeats 3)
- CXCL10 (C-X-C motif chemokine ligand 10)
- GBP1 (guanylate binding protein 1)
- LGALS3 (galectin 3)
- ICAM1 (intercellular adhesion molecule 1)
- SOX9 (SRY-box transcription factor 9)
- DPYSL3 (dihydropyrimidinase like 3)
- SELE (selectin E)
- VEGFA (vascular endothelial growth factor A)
- JAG1 (jagged canonical Notch ligand 1)
- MYH11 (myosin heavy chain 11)
- SLC39A8 (solute carrier family 39 member 8)
- PLTP (phospholipid transfer protein)
- SNAI2 (snail family transcriptional repressor 2)
- LOX (lysyl oxidase)
- CCL8 (C-C motif chemokine ligand 8)
- HSPA2 (heat shock protein family A (Hsp70) member 2)
- MMP9 (matrix metallopeptidase 9)
- CDH11 (cadherin 11)
- GNG11 (G protein subunit gamma 11)
- INTS3 (integrator complex subunit 3)
- CCL2 (C-C motif chemokine ligand 2)
- MAFF (MAF bZIP transcription factor F)
- WFDC1 (WAP four-disulfide core domain 1)
- AK4 (adenylate kinase 4)
- CA12 (carbonic anhydrase 12)
- DOK5 (docking protein 5)
- VTCN1 (V-set domain containing T cell activation inhibitor 1)
- EDN1 (endothelin 1)
- SLC7A5 (solute carrier family 7 member 5)
- IFI44 (interferon induced protein 44)
- EGF (epidermal growth factor)
- PTN (pleiotrophin)
- FABP7 (fatty acid binding protein 7)
- RGS5 (regulator of G protein signaling 5)
- GATA6 (GATA binding protein 6)
- NIBAN1 (niban apoptosis regulator 1)
- KLK10 (kallikrein related peptidase 10)
- RNASE1 (ribonuclease A family member 1, pancreatic)
- IFI44L (interferon induced protein 44 like)
- FOSL1 (FOS like 1, AP-1 transcription factor subunit)
- TM4SF1 (transmembrane 4 L six family member 1)
- TPM4 (tropomyosin 4)
- PLAU (plasminogen activator, urokinase)
